beta-escin-4364
Homo sapiens, Harmonizome dataset CMAP Signatures of Differentially Expressed Genes for Small Molecules

Set type: small molecule perturbation
Association: gene-small molecule associations by differential expression of gene following small molecule perturbation
Measurement: gene expression by microarray

Increased expression (100):
- ACOX2 (acyl-CoA oxidase 2)
- ACSBG2 (acyl-CoA synthetase bubblegum family member 2)
- AP1S1 (adaptor related protein complex 1 subunit sigma 1)
- APBA2 (amyloid beta precursor protein binding family A member 2)
- ARVCF (ARVCF delta catenin family member)
- ATF7IP (activating transcription factor 7 interacting protein)
- ATP10B (ATPase phospholipid transporting 10B (putative))
- BAZ1B (bromodomain adjacent to zinc finger domain 1B)
- BDKRB2 (bradykinin receptor B2)
- BIRC3 (baculoviral IAP repeat containing 3)
- C1RL (complement C1r subcomponent like)
- CCKBR (cholecystokinin B receptor)
- CD2 (CD2 molecule)
- CD79A (CD79a molecule)
- CDC42EP3 (CDC42 effector protein 3)
- CEACAM5 (CEA cell adhesion molecule 5)
- CEMIP (cell migration inducing hyaluronidase 1)
- CGA (glycoprotein hormones, alpha polypeptide)
- CHRNA10 (cholinergic receptor nicotinic alpha 10 subunit)
- CHRNA9 (cholinergic receptor nicotinic alpha 9 subunit)
- CHRNB3 (cholinergic receptor nicotinic beta 3 subunit)
- CLCA1 (chloride channel accessory 1)
- CLTA (clathrin light chain A)
- CNKSR2 (connector enhancer of kinase suppressor of Ras 2)
- COQ8B (coenzyme Q8B)
- CORO2B (coronin 2B)
- CPA4 (carboxypeptidase A4)
- CRMP1 (collapsin response mediator protein 1)
- CSGALNACT1 (chondroitin sulfate N-acetylgalactosaminyltransferase 1)
- CXCL8 (C-X-C motif chemokine ligand 8)
- EHF (ETS homologous factor)
- ELN (elastin)
- ELOVL5 (ELOVL fatty acid elongase 5)
- EMSY (EMSY transcriptional repressor, BRCA2 interacting)
- EPS8L3 (EPS8 signaling adaptor L3)
- FUT7 (fucosyltransferase 7)
- GEM (GTP binding protein overexpressed in skeletal muscle)
- GRIK2 (glutamate ionotropic receptor kainate type subunit 2)
- H2AC4 (H2A clustered histone 4)
- HROB (homologous recombination factor with OB-fold)
- ICOS (inducible T cell costimulator)
- IGHG1 (immunoglobulin heavy constant gamma 1 (G1m marker))
- IL10 (interleukin 10)
- IL1RAPL1 (interleukin 1 receptor accessory protein like 1)
- INSR (insulin receptor)
- ITPR1 (inositol 1,4,5-trisphosphate receptor type 1)
- IZUMO4 (IZUMO family member 4)
- KCNJ5 (potassium inwardly rectifying channel subfamily J member 5)
- KCNMA1 (potassium calcium-activated channel subfamily M alpha 1)
- KLF12 (KLF transcription factor 12)
- KLF13 (KLF transcription factor 13)
- LIF (LIF interleukin 6 family cytokine)
- LOC51145
- LTB4R (leukotriene B4 receptor)
- MATN1 (matrilin 1)
- MAU2 (MAU2 sister chromatid cohesion factor)
- MOBP (myelin associated oligodendrocyte basic protein)
- MORN1 (MORN repeat containing 1)
- MTNR1A (melatonin receptor 1A)
- MXD4 (MAX dimerization protein 4)
- NFKB2 (nuclear factor kappa B subunit 2)
- NOX5 (NADPH oxidase 5)
- NR4A1 (nuclear receptor subfamily 4 group A member 1)
- NR4A2 (nuclear receptor subfamily 4 group A member 2)
- NR4A3 (nuclear receptor subfamily 4 group A member 3)
- NTRK3 (neurotrophic receptor tyrosine kinase 3)
- OR2H2 (olfactory receptor family 2 subfamily H member 2)
- PBX2 (PBX homeobox 2)
- PCK1 (phosphoenolpyruvate carboxykinase 1)
- PHLDA1 (pleckstrin homology like domain family A member 1)
- PIK3CD (phosphatidylinositol-4,5-bisphosphate 3-kinase catalytic subunit delta)
- PIK3IP1 (phosphoinositide-3-kinase interacting protein 1)
- PLK3 (polo like kinase 3)
- PLTP (phospholipid transfer protein)
- POLDIP3 (DNA polymerase delta interacting protein 3)
- PPP2R1B (protein phosphatase 2 scaffold subunit Abeta)
- PPP3R1 (protein phosphatase 3 regulatory subunit B, alpha)
- PTPN22 (protein tyrosine phosphatase non-receptor type 22)
- RAP1GAP (RAP1 GTPase activating protein)
- RBFOX1 (RNA binding fox-1 homolog 1)
- RCAN1 (regulator of calcineurin 1)
- RELB (RELB proto-oncogene, NF-kB subunit)
- RGCC (regulator of cell cycle)
- RRN3P1 (RRN3 pseudogene 1)
- SERHL2 (serine hydrolase like 2)
- SHOX2 (SHOX homeobox 2)
- SLC43A3 (solute carrier family 43 member 3)
- SOX9 (SRY-box transcription factor 9)
- SPATS2L (spermatogenesis associated serine rich 2 like)
- SPON1 (spondin 1)
- SPRR1A (small proline rich protein 1A)
- SVIL (supervillin)
- TFAP2B (transcription factor AP-2 beta)
- TNFAIP3 (TNF alpha induced protein 3)
- TNFRSF11B (TNF receptor superfamily member 11b)
- VCAN (versican)
- WSCD1 (WSC domain sialate O sulfotransferase 1)
- XRCC4 (X-ray repair cross complementing 4)
- ZG16 (zymogen granule protein 16)
- ZNF222 (zinc finger protein 222)

Decreased expression (98):
- ABCA12 (ATP binding cassette subfamily A member 12)
- ABCA7 (ATP binding cassette subfamily A member 7)
- ALS2CL (ALS2 C-terminal like)
- ARC (activity regulated cytoskeleton associated protein)
- ARHGEF17 (Rho guanine nucleotide exchange factor 17)
- ASAP1-IT1 (ASAP1 intronic transcript 1)
- BLNK (B cell linker)
- C1orf54 (chromosome 1 open reading frame 54)
- C1QB (complement C1q B chain)
- CA5BP1 (carbonic anhydrase 5B pseudogene 1)
- CD83 (CD83 molecule)
- CDADC1 (cytidine and dCMP deaminase domain containing 1)
- CDH18 (cadherin 18)
- CFHR4 (complement factor H related 4)
- CHRNB2 (cholinergic receptor nicotinic beta 2 subunit)
- CLBA1 (clathrin binding box of aftiphilin containing 1)
- CLCN6 (Cl-/H+ antiporter 6)
- CNTFR (ciliary neurotrophic factor receptor)
- CORT (cortistatin)
- CPNE7 (copine 7)
- DAPP1 (dual adaptor of phosphotyrosine and 3-phosphoinositides 1)
- DBF4B (DBF4B-CDC7 kinase regulatory subunit)
- DDX51 (DEAD-box helicase 51)
- DEPDC5 (DEP domain containing 5, GATOR1 subcomplex subunit)
- DMTN (dematin actin binding protein)
- DNAJA4 (DnaJ heat shock protein family (Hsp40) member A4)
- DTX2 (deltex E3 ubiquitin ligase 2)
- ELSPBP1 (epididymal sperm binding protein 1)
- EPHX2 (epoxide hydrolase 2)
- ERO1B (endoplasmic reticulum oxidoreductase 1 beta)
- ETV6 (ETS variant transcription factor 6)
- FAM120C (family with sequence similarity 120 member C)
- FBXO2 (F-box protein 2)
- FLRT3 (fibronectin leucine rich transmembrane protein 3)
- GFI1 (growth factor independent 1 transcriptional repressor)
- GMPR (guanosine monophosphate reductase)
- GPRC5D (G protein-coupled receptor class C group 5 member D)
- GRAMD1C (GRAM domain containing 1C)
- H2AC15 (H2A clustered histone 15)
- HDAC7 (histone deacetylase 7)
- HOXA4 (homeobox A4)
- ICAM4 (intercellular adhesion molecule 4 (Landsteiner-Wiener blood group))
- IDI2-AS1 (IDI2 antisense RNA 1)
- IFT81 (intraflagellar transport 81)
- IPO8 (importin 8)
- KANSL1L (KAT8 regulatory NSL complex subunit 1 like)
- KCNK5 (potassium two pore domain channel subfamily K member 5)
- KCNN2 (potassium calcium-activated channel subfamily N member 2)
- KLF2 (KLF transcription factor 2)
- KMT5A (lysine methyltransferase 5A)
- LCP1 (lymphocyte cytosolic protein 1)
- LOC390998
- LOC730101 (uncharacterized LOC730101)
- MAP3K2 (mitogen-activated protein kinase kinase kinase 2)
- MAST3 (microtubule associated serine/threonine kinase 3)
- MTCP1 (mature T cell proliferation 1)
- NAA80 (N-alpha-acetyltransferase 80, NatH catalytic subunit)
- NDE1 (nudE neurodevelopment protein 1)
- NEDD4 (NEDD4 E3 ubiquitin protein ligase)
- NFKBIL1 (NFKB inhibitor like 1)
- NKAIN1 (sodium/potassium transporting ATPase interacting 1)
- OLFML2A (olfactomedin like 2A)
- OPLAH (5-oxoprolinase, ATP-hydrolysing)
- PAIP2B (poly(A) binding protein interacting protein 2B)
- PARP16 (poly(ADP-ribose) polymerase family member 16)
- PCDHB13 (protocadherin beta 13)
- PCDHB3 (protocadherin beta 3)
- PCOTH (prostate and testis expressed opposite C1QTNF9B and MIPEP)
- PDPR (pyruvate dehydrogenase phosphatase regulatory subunit)
- PLD3 (phospholipase D family member 3)
- POU3F2 (POU class 3 homeobox 2)
- PRELID3A (PRELI domain containing 3A)
- PRKAA2 (protein kinase AMP-activated catalytic subunit alpha 2)
- PSCA (prostate stem cell antigen)
- QPCT (glutaminyl-peptide cyclotransferase)
- RAB36 (RAB36, member RAS oncogene family)
- RNF126P1 (ring finger protein 126 pseudogene 1)
- RNF208 (ring finger protein 208)
- RPGR (retinitis pigmentosa GTPase regulator)
- RPL10L (ribosomal protein L10 like)
- SAYSD1 (SAYSVFN motif domain containing 1)
- SEMA4A (semaphorin 4A)
- SGCE (sarcoglycan epsilon)
- SLC2A8 (solute carrier family 2 member 8)
- SOAT2 (sterol O-acyltransferase 2)
- SYNC (syncoilin, intermediate filament protein)
- TAB1 (TGF-beta activated kinase 1 (MAP3K7) binding protein 1)
- TET3 (tet methylcytosine dioxygenase 3)
- TEX14 (testis expressed 14, intercellular bridge forming factor)
- TLR5 (toll like receptor 5)
- TPSG1 (tryptase gamma 1)
- TRPV6 (transient receptor potential cation channel subfamily V member 6)
- TUBA4B (tubulin alpha 4b)
- ZFP37 (ZFP37 zinc finger protein)
- ZNF134 (zinc finger protein 134)
- ZNF37BP (zinc finger protein 37B, pseudogene)
- ZNF862 (zinc finger protein 862)
- ZSWIM1 (zinc finger SWIM-type containing 1)
